Gene list: AE-57-PS55_10uM
Species: Homo sapiens
Database: Harmonizome dataset NIBR DRUG-seq U2OS MoA Box Gene Expression Profiles
Description: Dose=10uM, 4-[[2-[[(1S,2R)-2-hydroxycyclohexyl]amino]-1,3-benzothiazol-6-yl]oxy]-N-methylpyridine-2-carboxamide, CSF1R gene antagonist targeting CSF1R (Novartis, 57725443)
Link: https://pubchem.ncbi.nlm.nih.gov/compound/57725443
Set type: drug perturbation
Association: gene-drug perturbation associations by differential expression of gene following drug perturbation
Measurement: gene expression by RNA-seq

Increased expression (36):
- CRYAB (crystallin alpha B)
- MYL2 (myosin light chain 2)
- RPS11 (ribosomal protein S11)
- ATP6V0B (ATPase H+ transporting V0 subunit b)
- RPS9 (ribosomal protein S9)
- SAA2 (serum amyloid A2)
- LSM7 (LSM7 homolog, U6 small nuclear RNA and mRNA degradation associated)
- RPS3 (ribosomal protein S3)
- ID3 (inhibitor of DNA binding 3)
- ITGB5 (integrin subunit beta 5)
- RPL28 (ribosomal protein L28)
- NNMT (nicotinamide N-methyltransferase)
- GUK1 (guanylate kinase 1)
- RPL18A (ribosomal protein L18a)
- C12orf57 (chromosome 12 open reading frame 57)
- SERPINE1 (serpin family E member 1)
- HDAC5 (histone deacetylase 5)
- TGM2 (transglutaminase 2)
- RPL7A (ribosomal protein L7a)
- C19orf33 (chromosome 19 open reading frame 33)
- IGFBP7 (insulin like growth factor binding protein 7)
- BLVRB (biliverdin reductase B)
- UXT (ubiquitously expressed prefoldin like chaperone)
- PTP4A3 (protein tyrosine phosphatase 4A3)
- NPC2 (NPC intracellular cholesterol transporter 2)
- TIMP1 (TIMP metallopeptidase inhibitor 1)
- INSL4 (insulin like 4)
- TSTD1 (thiosulfate sulfurtransferase like domain containing 1)
- RHOG (ras homolog family member G)
- KISS1 (KiSS-1 metastasis suppressor)
- KRT18 (keratin 18)
- C11orf24 (chromosome 11 open reading frame 24)
- IFITM3 (interferon induced transmembrane protein 3)
- PPDPF (pancreatic progenitor cell differentiation and proliferation factor)
- CIAO2B (cytosolic iron-sulfur assembly component 2B)
- PSME1 (proteasome activator subunit 1)

Decreased expression (8):
- S100A10 (S100 calcium binding protein A10)
- TMSB4X (thymosin beta 4 X-linked)
- ATP6V1E2 (ATPase H+ transporting V1 subunit E2)
- SNAPC1 (small nuclear RNA activating complex polypeptide 1)
- IER5 (immediate early response 5)
- BNIP3 (BCL2 interacting protein 3)
- KRT75 (keratin 75)
- CUL4A (cullin 4A)
